Set: CPC014 MCF7 6H-gr-207-10.0
Species: Homo sapiens
Database: Enrichr library LINCS L1000 Chem Pert
Set type: genes differentially expressed after treatment with a drug or compound
Resource: https://clue.io/

Up-regulated or higher (17):
- ABCA1 (ATP binding cassette subfamily A member 1)
- ALDOB (aldolase, fructose-bisphosphate B)
- AMDHD2 (amidohydrolase domain containing 2)
- APBB2 (amyloid beta precursor protein binding family B member 2)
- APOOL (apolipoprotein O like)
- C6orf47 (chromosome 6 open reading frame 47)
- CAMLG (calcium modulating ligand)
- CDC27 (cell division cycle 27)
- CDHR1 (cadherin related family member 1)
- DCUN1D4 (defective in cullin neddylation 1 domain containing 4)
- ERLIN1 (ER lipid raft associated 1)
- ESR1 (estrogen receptor 1)
- LHX1 (LIM homeobox 1)
- MISP (mitotic spindle positioning)
- SMYD3 (SET and MYND domain containing 3)
- TJP3 (tight junction protein 3)
- USP14 (ubiquitin specific peptidase 14)

Down-regulated or lower (23):
CLDN15 LHFPL6 RPS6KB1 DMWD SULT1E1 KIF5C IL27RA DR1 CLPP SLC14A2 BMP10 APBA1 PGAM1 PAX8 ARIH1 ATP2A3 ADAMTS8 ERG28 EPOR C1orf35 AFF1 AGXT CD7
